Organism: Homo sapiens
Source: Enrichr library Old CMAP
Set type: genes differentially expressed after treatment with a drug or compound
Resource: http://www.broadinstitute.org/cmap/

Up-regulated or higher (100):
OSGIN1, SH3BP2, SCN1B, IGFBP5, OSMR, ZNF276, EIF1AY, PTPN14, APBA2, B4GALT1, GLRX3, TJP3, SEMA4D, ZBTB43, MON2, IRF6, SPRR2B, DOK4, SEMA3F, BRF1, TTLL3, NOP16, LOC399491, NF2, PPP1R9A,
SERPINA1, SOX12, ERMAP, ZC3H12A, TUT1, SREBF2, GM2A, DDIT3, HOXC8, ARHGEF12, SCN10A, HOXB7, FUZ, PRELID3A, PRKAR1B, TRIM2, ARHGDIA, IRF4, RBL2, WWTR1, UPK3B, AXIN1, ZNF710, GATA4, TRPV6,
PMAIP1, DCAF7, SOCS2, APOL2, MTCL2, NDUFB8, WDR46, CYTH1, NOS1, ZYX, SPTLC2, DLC1, CFLAR, LENEP, AGPAT2, GPR87, NEB, ATM, CNOT3, THAP3, CHKB, PAX5, EWSR1, CDC25C, SIPA1L3,
MVP, SOCS1, EIF2S2, LSM4, ZBTB17, RPL13P5, AHR, RTEL1, KIF21B, ZNF589, MSL3, CAPN5, WWP2, MAST4, ARHGEF17, PCDHB3, MFAP3L, PRSS53, NF1, GABARAPL1, JUN, GBF1, SOX4, DGCR2, WIZ

Down-regulated or lower (100):
- ABLIM3 (actin binding LIM protein family member 3)
- ACTN4 (actinin alpha 4)
- ADGRE5 (adhesion G protein-coupled receptor E5)
- AEN (apoptosis enhancing nuclease)
- ANAPC10 (anaphase promoting complex subunit 10)
- ANXA2P3 (annexin A2 pseudogene 3)
- AP5S1 (adaptor related protein complex 5 subunit sigma 1)
- ARFIP2 (ARF interacting protein 2)
- ARHGEF5 (Rho guanine nucleotide exchange factor 5)
- ARRB2 (arrestin beta 2)
- ASB7 (ankyrin repeat and SOCS box containing 7)
- BBS7 (Bardet-Biedl syndrome 7)
- BCL7B (BAF chromatin remodeling complex subunit BCL7B)
- C14orf132 (chromosome 14 open reading frame 132)
- CAMKMT (calmodulin-lysine N-methyltransferase)
- CARD8 (caspase recruitment domain family member 8)
- CLK4 (CDC like kinase 4)
- CRYBG3 (crystallin beta-gamma domain containing 3)
- CUEDC1 (CUE domain containing 1)
- DCP1A (decapping mRNA 1A)
- DHRS7B (dehydrogenase/reductase 7B)
- DNAJC7 (DnaJ heat shock protein family (Hsp40) member C7)
- DND1 (DND microRNA-mediated repression inhibitor 1)
- DSE (dermatan sulfate epimerase)
- EBNA1BP2 (EBNA1 binding protein 2)
- ERCC6L (ERCC excision repair 6 like DNA helicase)
- ERH (ERH mRNA splicing and mitosis factor)
- EXOC5 (exocyst complex component 5)
- FOXC1 (forkhead box C1)
- FRAT1 (FRAT regulator of Wnt signaling pathway 1)
- GLMN (glomulin)
- GNL2 (G protein nucleolar 2)
- GTF2H2B (general transcription factor IIH subunit 2B (pseudogene))
- GTF2H3 (general transcription factor IIH subunit 3)
- GTF2I (general transcription factor IIi)
- GTPBP8 (GTP binding protein 8)
- H1-0 (H1.0 linker histone)
- H2AC25 (H2A clustered histone 25)
- H2BC4 (H2B clustered histone 4)
- HGSNAT (heparan-alpha-glucosaminide N-acetyltransferase)
- HP1BP3 (heterochromatin protein 1 binding protein 3)
- IFI6 (interferon alpha inducible protein 6)
- INPP5E (inositol polyphosphate-5-phosphatase E)
- INTS9 (integrator complex subunit 9)
- JMJD1C (jumonji domain containing 1C)
- KIF18A (kinesin family member 18A)
- KLF10 (KLF transcription factor 10)
- KLHL36 (kelch like family member 36)
- LACTB2 (lactamase beta 2)
- LINC00115 (long independently transcribed non-coding RNA 115)
- LOC100286972
- MGMT (O-6-methylguanine-DNA methyltransferase)
- MPDU1 (mannose-P-dolichol utilization defect 1)
- NECAP1 (NECAP endocytosis associated 1)
- NFKBIE (NFKB inhibitor epsilon)
- NPM3 (nucleophosmin/nucleoplasmin 3)
- P3H4 (prolyl 3-hydroxylase family member 4 (inactive))
- PACSIN2 (protein kinase C and casein kinase substrate in neurons 2)
- PCID2 (PCI domain containing 2)
- PDLIM2 (PDZ and LIM domain 2)
- PDP1 (pyruvate dehydrogenase phosphatase catalytic subunit 1)
- PHKA1 (phosphorylase kinase regulatory subunit alpha 1)
- PLEKHO1 (pleckstrin homology domain containing O1)
- PNRC1 (proline rich nuclear receptor coactivator 1)
- POLR2J2 (RNA polymerase II subunit J2)
- PROS1 (protein S)
- PYGB (glycogen phosphorylase B)
- QTRT1 (queuine tRNA-ribosyltransferase catalytic subunit 1)
- RASA2 (RAS p21 protein activator 2)
- RASSF1 (Ras association domain family member 1)
- RNF123 (ring finger protein 123)
- ROBO1 (roundabout guidance receptor 1)
- RPS6KA4 (ribosomal protein S6 kinase A4)
- SGTA (small glutamine rich tetratricopeptide repeat co-chaperone alpha)
- SLC29A3 (solute carrier family 29 member 3)
- SMUG1 (single-strand-selective monofunctional uracil-DNA glycosylase 1)
- SNAP29 (synaptosome associated protein 29)
- SNX16 (sorting nexin 16)
- SPC25 (SPC25 component of NDC80 kinetochore complex)
- SSNA1 (SS nuclear autoantigen 1)
- STK16 (serine/threonine kinase 16)
- TAF15 (TATA-box binding protein associated factor 15)
- TEAD3 (TEA domain transcription factor 3)
- TFB1M (transcription factor B1, mitochondrial)
- THOP1 (thimet oligopeptidase 1)
- TMSB15A (thymosin beta 15A)
- TRMT13 (tRNA methyltransferase 13)
- TRMT2A (tRNA methyltransferase 2A)
- TUBA1A (tubulin alpha 1a)
- TUBA4A (tubulin alpha 4a)
- TUBB6 (tubulin beta 6 class V)
- UBE2NL (ubiquitin conjugating enzyme E2 N like (gene/pseudogene))
- UBE2S (ubiquitin conjugating enzyme E2 S)
- UFSP2 (UFM1 specific peptidase 2)
- WDR3 (WD repeat domain 3)
- ZNF273 (zinc finger protein 273)
- ZNF557 (zinc finger protein 557)
- ZNF571 (zinc finger protein 571)
- ZNF7 (zinc finger protein 7)
- ZW10 (zw10 kinetochore protein)

Gene set: chlortetracycline-5360
